# CPC019 PC3 24H-BRD-K68007270-10.0

Organism: Homo sapiens
Source: Enrichr library LINCS L1000 Chem Pert
Set type: genes differentially expressed after treatment with a drug or compound
Resource: https://clue.io/

Up-regulated or higher (23):
- CRIM1 (cysteine rich transmembrane BMP regulator 1)
- PRR5 (proline rich 5)
- RFX1 (regulatory factor X1)
- PLSCR2 (phospholipid scramblase 2)
- ATXN1 (ataxin 1)
- ITGBL1 (integrin subunit beta like 1)
- SMC1A (structural maintenance of chromosomes 1A)
- ZC3H7B (zinc finger CCCH-type containing 7B)
- CTSB (cathepsin B)
- NOS3 (nitric oxide synthase 3)
- ARHGAP19 (Rho GTPase activating protein 19)
- CYP2R1 (cytochrome P450 family 2 subfamily R member 1)
- PPP2R5D (protein phosphatase 2 regulatory subunit B'delta)
- SNHG20 (small nucleolar RNA host gene 20)
- PLXNB1 (plexin B1)
- PRKCI (protein kinase C iota)
- BBIP1 (BBSome interacting protein 1)
- ARHGAP22 (Rho GTPase activating protein 22)
- CTRB2 (chymotrypsinogen B2)
- PTBP2 (polypyrimidine tract binding protein 2)
- KPNA2 (karyopherin subunit alpha 2)
- DEFB1 (defensin beta 1)
- RTN3 (reticulon 3)

Down-regulated or lower (35):
BTBD3, JMJD6, CCDC81, GTSE1, UBE3B, DNAJC9, CENPA, DPYD, CLSTN1, TSPAN4, IKBKE, ARRB2, EGFL6, DDOST, ATP6V1D, CNOT4, DAXX, CEACAM7, CATSPERZ, CES3, ALDH9A1, COASY, TXNDC9, ATP6V0A2, NPC1,
TIMM17B, STAT5B, ATG4B, DUSP3, ADRB2, CDK2, GP2, ACTB, GUCY1A2, DRAP1
